Organism: Homo sapiens
Source: Enrichr library LINCS L1000 Chem Pert
Set type: genes differentially expressed after treatment with a drug or compound
Resource: https://clue.io/

Up-regulated or higher (143):
ABCA5, ABCA6, ABR, ACAA2, ACKR4, ACTL7A, ADAM17, ADAMTS7, AKAP9, ANGPTL2, ANKRA2, APBA1, APOE, ARHGAP28, ARHGAP33, ARHGAP35, ARHGEF18, ARIH1, ARL4C, ART1, ASMTL, ATXN2L, BABAM2, BFSP2, BHMT2,
BIN3-IT1, BIRC2, BLTP1, BRD4, BTD, BTF3, C1orf35, C1QA, C1QB, C6orf120, CA12, CA5BP1, CACNA1D, CARMIL1, CASQ2, CCDC144A, CCNA1, CCND2, CCT6A, CD44, CD8B, CDC40, CDKN2A, CEP68, CHMP4A,
CHMP7, CHRNG, CILP, CLU, COCH, COL4A3, COPS7B, COPS8, CPN2, CREG1, CTBP2, CXCR6, CYP51A1, DAG1, DAPK1, DENR, DKFZP434A062, DMAC2, DNAH3, DNMT3L, DSG2, DST, DUSP1, DUSP22, DUSP7,
E2F3, EDEM3, EFNB3, EN1, ENSA, EPOR, ERBB3, ESYT1, ETV2, FBXO24, FSHB, FSHR, GADD45A, GCLC, GINS3, GNAS, GRIN1, GRK6, HESX1, HMOX2, HSPA4, HSPH1, HUNK, HUS1, IFT74,
IPO9, ITCH, JAG2, JMJD7, KLHL35, LHCGR, MAP3K4, MEIS3P1, MELK, MEST, MIA2, MISP, MPZL1, MRPL12, MTERF3, MTHFD2, NABP1, NAXD, NBR1, NCR3, NFIB, NR0B1, NR0B2, NSG2, PATJ,
PIN1P1, PKP3, PLS1, POU3F2, PPIG, PPP2R5D, PTK2B, RASA1, RELB, RETREG2, RIPOR1, SKIC8, SLC11A2, TAF4, TBX10, TBXA2R, TFCP2, TJAP1

Down-regulated or lower (107):
FEV, DAXX, PPP2R3C, SESN1, CDC27, CAST, OPRM1, CDT1, SPINK2, RECK, SRGN, FOXD3, RPIA, FGA, COX5B, GMFG, SERPINB3, ASB1, ZNF79, ZNF783, ARL6IP4, CASP6, VCAN, RPL18, EFCAB14,
ATP5PO, LPGAT1, ARF1, PIK3C3, FKBP4, DPP6, SIKE1, IPO13, MBNL1, SSTR3, CSPG5, GPAA1, MLNR, GATA3, SLC25A16, SLC3A2, ACYP2, LOC100499177, CNN3, PRR15L, SMNDC1, ZNHIT6, CASP3, LAMB4, ATP2A3,
CLTB, FOXG1, GABRR2, HMG20B, BOP1, GM2A, KXD1, FAM13A, MNAT1, ACVR1, OXA1L, OR2W1, ARHGAP28, MMP1, ZNHIT2, AIMP2, RFX5, JMJD6, ACTR2, RFC2, DOCK6, ATP6V1D, RBMS1, TOP2A, NET1,
DEPDC5, PPARG, TRMT5, DNAH17, HLA-DRA, DPY19L2P2, FBN1, ADCY2, SLC30A10, CROCC, MAPKAPK2, COL6A1, ALX3, PLSCR2, BEND5, GABRA2, PLXNA1, CADM4, DMAC2L, RREB1, BCR, NUS1P3, CAMSAP1, SOX11, EIF4A1,
IER3, NQO2, TMT1A, SQLE, QTGAL, SLC26A1, CACNA1C

Gene set: CPC006 U937 6H-vorinostat-11.1
